# erbB-2_OE_GDS1925_164_human_Estrogen receptor (ER) alpha positive MCF-7 breast cancer cells

Organism: Homo sapiens
Source: Harmonizome dataset GEO Signatures of Differentially Expressed Genes for Gene Perturbations
Set type: gene perturbation
Association: gene-gene associations by differential expression of gene A following perturbation of gene B
Measurement: gene expression by microarray

Increased expression (240):
ABCC6, ABCC8, ACBD4, ACSBG1, ACTL8, ADRB1, AFF2, AKR1B10, AKR1C4, ALDH4A1, ALDOC, ALOX5, ANKMY2, ANKRA2, ANO1, ANXA6, AQP3, ARHGAP22, ARHGDIA, ARNT2, ASPH, ATG12, ATP2A3, ATP6V0A4, ATP6V0E2,
ATP8B4, ATXN7L1, BACE2, BCAM, BCL3, BTN3A2, CACNA1S, CADPS2, CALM3, CALR, CAMK2N1, CAST, CCKBR, CCL4, CDK10, CEACAM5, CEACAM6, CH25H, COG2, CREB3L2, CREM, CRISP3, CSGALNACT1, CST3, CXADR,
CXCR4, CYP1B1, CYP2A13, DAB2, DDX11, DDX41, DKK1, DNAH6, DUSP4, DUSP6, EDEM2, EGLN3, ELAVL1, ELOA, ENG, ENO2, EPAS1, EPHX1, ERBB2, F11, F13B, FADS1, FBLN1, FGF13, FGF20,
FGG, FOXE3, FOXF1, FXYD3, GABBR2, GALE, GALNT12, GBF1, GJB5, GLUD2, GREM1, GRINA, GSDMD, GUCA2B, GUCY1A1, GUCY1B1, H1-5, H4C2, HAB1, HECTD3, HIRIP3, HOPX, HOXB8, HSD17B11, HTN3,
IGSF9B, IL1R1, INSIG1, IP6K2, ITGA4, ITGB6, KCND2, KCNE4, KCNH1, KCNN4, KDELR1, KDM3B, KIF3B, KRT81, LAG3, LAS1L, LMO3, LOC257152, LOC441204, LRP10, LRRC14, LY6E, LY9, MAOA, MAP4K5,
MCM3AP, METRN, MGAT4A, MIA3, MKRN3, MMP19, MMP25, MPZL2, MSC, MTHFR, MUC1, MYO1C, MYOD1, NBEAL2, NDFIP1, NIBAN1, NME4, NOL6, NPC1L1, NPC2, NPFFR1, NPY6RP, NR2E3, NUDT4, NUP62CL,
OAT, OR2J3, P4HA1, P4HA2, PACS1, PAPSS2, PARM1, PARP11, PCDH8, PCDHGA10, PCMT1, PDE8A, PEX2, PHLDA1, PI4KA, PILRA, PLEKHB1, PLK2, PPA1, PPDPF, PPM1G, PPM1H, PRDX4, PRPS1, PTGER4,
PTOV1, PTPN21, PTPRE, RAB5C, RABAC1, RASL12, RASSF9, RFTN1, RFX2, RGSL1, RPE65, RPS27L, RRAGD, RTL8A, S100A14, S100A6, S100P, SAT1, SCCPDH, SCD, SDCBP, SERHL2, SERPINC1, SFRP4, SGPP1,
SLC12A2, SLC2A10, SLC38A4, SLC9A7, SNRPC, SOX9, SPARC, ST6GALNAC2, ST8SIA4, SYN2, TAFAZZIN, TCEAL9, TENT5C, TFF3, TFPT, TGFB1, TGFB1I1, TIMP1, TIMP3, TLR2, TM7SF2, TNFRSF11B, TNFRSF21, TOMM70, TPK1,
TRIO, TSPO2, UBE2V2, UCP2, UGT2B17, UPK2, UPK3B, UTY, VPS37A, VTCN1, WIPI1, ZC3H7A, ZNF134, ZNF365, ZNF415

Decreased expression (228):
ADAM9, ADIPOR2, AGL, AMIGO2, ANAPC13, ANO3, ANTKMT, ANXA2, ANXA3, AREG, ARHGAP29, ARMCX1, ART3, ASCL1, ASS1, ATF1, BAZ1B, BEST1, BMI1, BMX, BST2, BTN3A3, C1QA, C5AR1, C9,
CA7, CALB2, CANT1, CAP2, CARTPT, CASP4, CCN5, CD69, CDC20, CDH5, CDV3, CELSR1, CELSR2, CES1P1, CGGBP1, CHCHD2, CHD1, CHD2, CHIT1, CHST1, CLIC3, COL9A3, COLEC12, CORT, CPA1,
CRLF2, CSF2RB, CXCL6, CYP19A1, DBF4B, DDO, DDX60, DENND4B, DKFZP434C153, DMRT1, DNAJC28, DSC3, EBI3, EFHD1, EGR3, EIF2S3, ELOVL2, ERG, FABP5, FAM106A, FAM20B, FCN1, FEZF2, FGF18, FHL2,
FLI1, FLNB, FTO, GABRQ, GFRA1, GNL2, GPR87, GPR88, GREB1, GSTM3, GULP1, H2AC18, HAND1, HDAC7, HERC6, HIRA, HMHB1, HS1BP3, HSPA13, HSPA4L, HSPB8, ID2, IFI16, IFI27, IFI44,
IFI44L, IFI6, IFIT1, IFT57, IGF1R, IGF2BP3, INPP5F, IRAK3, IRF7, IRS1, ISG15, ITPRID2, JMJD1C, KCNH6, KIF5C, KLF10, L1CAM, LAMA2, LARP7, LDB2, LOC100506571, LOC100507424, LRIG1, LTN1, MAGEA4,
MAGOH, MAST2, MATN2, MBL2, MGP, MPHOSPH8, MSL1, MSMB, MTIF2, MYB, MYBL1, MYC, NAP1L4, NARS1, NDUFA10, NDUFS8, NEDD9, NELL1, NHERF1, NOL8, NPY1R, NR0B1, NRCAM, NRIP1, NUPR1,
OLAH, OR1E1, OXCT2, PDE3A, PDX1, PDZK1, PGR, PHEX, PLBD1, PMAIP1, PNPO, POLD2, POLI, PPP3CB, PRKAR2B, PSMC6, PTBP2, PUS1, RAB31, RASGRP1, RBBP8, RHOBTB3, RIGI, RNASE3, RNF138,
RNFT2, RPH3A, RPL39, RPRD1A, RRAGB, RRN3, RRP8, S100A12, SAMSN1, SCD5, SELPLG, SERINC5, SHH, SINHCAF, SLC26A2, SLC2A2, SLC6A14, SLC7A5, SLCO1B3, SMAD7, SOX3, SPECC1L, SSB, SSTR1, STAP2,
STRA13, TCN1, TDRD1, TM4SF1, TMPRSS3, TOP2B, TPD52L1, TPTE, TRAK2, TRPC4AP, TUBB6, UBE2E1, UBL3, VSNL1, WIPF1, XK, ZBTB10, ZBTB20, ZMYND8, ZNF107, ZNF267, ZNF286A, ZNF287, ZNF674, ZNF771,
ZNF84, ZNF91, ZZZ3

Study: GDS1925
Link: http://www.ncbi.nlm.nih.gov/geo/query/acc.cgi?acc=GDS1925
